Organism: Homo sapiens
Source: Enrichr library LINCS L1000 Chem Pert
Set type: genes differentially expressed after treatment with a drug or compound
Resource: https://clue.io/

Up-regulated or higher (107):
AASS ABCA5 ABCA6 ADAMTS8 ADH5 AICDA AKAP13 AOX1 APBA1 APOOL ARHGAP11A ARHGAP33 ARHGAP35 ARID5B ARL6IP1 ATP2B3 BCLAF1 C11orf71 C1orf54 CA3 CCDC25 CCDC59 CCDC91 CCL25 CCR9
CD44 CD84 CDK10 CEP104 CHD8 CLCNKB CNOT8 COPZ2 CPNE6 CYP2A7P1 DGCR11 DICER1 DPYSL4 ECEL1 EDA2R ELF5 EN1 FOXC2 GLP2R GPX3 GTF3C5 HADH HEMK1 HLF HLTF
HNF4G HOMER2 HSP90B1 HSPH1 HYMAI IGFBP1 IGHM IL21R ITGB3 ITM2B JPT2 KCNA3 KCND3 KIF18B LAMB1 LAP3 LOC100170939 MELK METTL4 MPC2 NOC2L NOL3 NPBWR2 NPEPL1 NPRL3
NR2F6 PAGR1 PGR PHKB PMPCA PNLIPRP2 PRCP PRPSAP2 RARB RASGRF1 RPA1 RPAP1 RREB1 SLC5A6 SPAG7 ST3GAL6 TM4SF1 TWF2 UTP14A UTP25 WNT7A WSB2 ZNF586 ZNF787 ZNF84
ZNF93 ZNHIT1 ZNHIT3 ZNRF4 ZP2 ZPBP ZRSR2

Down-regulated or lower (41):
ADCY2, ADGRB3, ALOXE3, APEH, ARHGAP33, ATP2B1, B4GALT7, BCAT1, BICD2, CCL18, CCL5, CDHR1, CEP164, CLUL1, CS, CSNK1A1, CSTF1, DENR, DUSP4, EHD1, EHMT1, EXOC6B, FKBP14, GCAT, GOLGA2,
GP1BA, GTF2E2, HBB, IDUA, KIF14, LBR, LYRM9, OPCML, PGAP4, PTPN13, SGCB, STX4, TSPAN3, UFM1, WDR83OS, ZNF83

Gene list: CPC006 A549 6H-akt inhibitor iv-10.0
